Organism: Homo sapiens
Source: Enrichr library LINCS L1000 Chem Pert
Set type: genes differentially expressed after treatment with a drug or compound
Resource: https://clue.io/

Up-regulated or higher (61):
- ABAT (4-aminobutyrate aminotransferase)
- ADH1B (alcohol dehydrogenase 1B (class I), beta polypeptide)
- AKR1C1 (aldo-keto reductase family 1 member C1)
- AKR1C2 (aldo-keto reductase family 1 member C2)
- ALDH1A1 (aldehyde dehydrogenase 1 family member A1)
- ALDH3A2 (aldehyde dehydrogenase 3 family member A2)
- ANXA9 (annexin A9)
- ATP6V0E2 (ATPase H+ transporting V0 subunit e2)
- BHMT2 (betaine--homocysteine S-methyltransferase 2)
- CAPN1 (calpain 1)
- CFB (complement factor B)
- CFH (complement factor H)
- CLU (clusterin)
- CP (ceruloplasmin)
- DIO1 (iodothyronine deiodinase 1)
- EGF (epidermal growth factor)
- ENOSF1 (enolase superfamily member 1)
- EREG (epiregulin)
- F12 (coagulation factor XII)
- FGA (fibrinogen alpha chain)
- FGB (fibrinogen beta chain)
- FGG (fibrinogen gamma chain)
- FGL1 (fibrinogen like 1)
- FMO3 (flavin containing dimethylaniline monoxygenase 3)
- GC (GC vitamin D binding protein)
- GLUL (glutamate-ammonia ligase)
- GPX3 (glutathione peroxidase 3)
- HMGCS2 (3-hydroxy-3-methylglutaryl-CoA synthase 2)
- HP (haptoglobin)
- IFITM1 (interferon induced transmembrane protein 1)
- IFITM2 (interferon induced transmembrane protein 2)
- IGLL1 (immunoglobulin lambda like polypeptide 1)
- ITIH3 (inter-alpha-trypsin inhibitor heavy chain 3)
- ITM2A (integral membrane protein 2A)
- KNG1 (kininogen 1)
- LAPTM4B (lysosomal protein transmembrane 4 beta)
- LRBA (LPS responsive beige-like anchor protein)
- LTBP3 (latent transforming growth factor beta binding protein 3)
- MDFIC (MyoD family inhibitor domain containing)
- ME1 (malic enzyme 1)
- MINDY1 (MINDY lysine 48 deubiquitinase 1)
- MSRB2 (methionine sulfoxide reductase B2)
- NME4 (NME/NM23 nucleoside diphosphate kinase 4)
- NPR3 (natriuretic peptide receptor 3)
- NUPR1 (nuclear protein 1, transcriptional regulator)
- PSPH (phosphoserine phosphatase)
- RAP1GAP (RAP1 GTPase activating protein)
- RARRES1 (retinoic acid receptor responder 1)
- RBP1 (retinol binding protein 1)
- RBP4 (retinol binding protein 4)
- SELL (selectin L)
- SMARCD3 (SWI/SNF related BAF chromatin remodeling complex subunit D3)
- STAT5B (signal transducer and activator of transcription 5B)
- STK26 (serine/threonine kinase 26)
- TDO2 (tryptophan 2,3-dioxygenase)
- TFPI (tissue factor pathway inhibitor)
- TFR2 (transferrin receptor 2)
- TLE2 (TLE family member 2, transcriptional corepressor)
- TPD52L1 (TPD52 like 1)
- UGT2B28 (UDP glucuronosyltransferase family 2 member B28)
- WFDC2 (WAP four-disulfide core domain 2)

Down-regulated or lower (60):
- ADM (adrenomedullin)
- ADO (2-aminoethanethiol dioxygenase)
- ADRB2 (adrenoceptor beta 2)
- ARL4C (ARF like GTPase 4C)
- AURKB (aurora kinase B)
- BAG3 (BAG cochaperone 3)
- BHLHE41 (basic helix-loop-helix family member e41)
- CA2 (carbonic anhydrase 2)
- CAPN2 (calpain 2)
- CHIC2 (cysteine rich hydrophobic domain 2)
- CHST2 (carbohydrate sulfotransferase 2)
- DDIT4 (DNA damage inducible transcript 4)
- DENND1B (DENN domain containing 1B)
- DNAJA1 (DnaJ heat shock protein family (Hsp40) member A1)
- DNAJB1 (DnaJ heat shock protein family (Hsp40) member B1)
- DST (dystonin)
- EIF5 (eukaryotic translation initiation factor 5)
- GNAQ (G protein subunit alpha q)
- GPM6B (glycoprotein M6B)
- GPRC5A (G protein-coupled receptor class C group 5 member A)
- HERPUD1 (homocysteine inducible ER protein with ubiquitin like domain 1)
- HMOX1 (heme oxygenase 1)
- HSPA1A (heat shock protein family A (Hsp70) member 1A)
- HSPA6 (heat shock protein family A (Hsp70) member 6)
- JAG1 (jagged canonical Notch ligand 1)
- KCTD12 (potassium channel tetramerization domain containing 12)
- KDM3A (lysine demethylase 3A)
- KRT14 (keratin 14)
- KRT5 (keratin 5)
- MAT2A (methionine adenosyltransferase 2A)
- NFIL3 (nuclear factor, interleukin 3 regulated)
- NRIP1 (nuclear receptor interacting protein 1)
- NTRK2 (neurotrophic receptor tyrosine kinase 2)
- PDGFA (platelet derived growth factor subunit A)
- PFKFB3 (6-phosphofructo-2-kinase/fructose-2,6-biphosphatase 3)
- PLIN2 (perilipin 2)
- PRPF4 (pre-mRNA splicing tri-snRNP complex factor PRPF4)
- RBM15 (RNA binding motif protein 15)
- RBM34 (RNA binding motif protein 34)
- RBMS1 (RNA binding motif single stranded interacting protein 1)
- RGS2 (regulator of G protein signaling 2)
- RHOB (ras homolog family member B)
- RIN2 (Ras and Rab interactor 2)
- RRS1 (regulator of ribosome synthesis 1)
- SDC4 (syndecan 4)
- SGK1 (serum/glucocorticoid regulated kinase 1)
- SHB (SH2 domain containing adaptor protein B)
- SLC16A3 (solute carrier family 16 member 3)
- SLC2A3 (solute carrier family 2 member 3)
- SLC5A3 (solute carrier family 5 member 3)
- SPARC (secreted protein acidic and cysteine rich)
- SPOCK1 (SPARC (osteonectin), cwcv and kazal like domains proteoglycan 1)
- TACSTD2 (tumor associated calcium signal transducer 2)
- TLE1 (TLE family member 1, transcriptional corepressor)
- TRIM2 (tripartite motif containing 2)
- TUBB2A (tubulin beta 2A class IIa)
- TUBB3 (tubulin beta 3 class III)
- TUBB4B (tubulin beta 4B class IVb)
- TUBB6 (tubulin beta 6 class V)
- ZFP36L2 (ZFP36 like 2 zinc finger CCCH-type)

Set: LJP006 HME1 3H-A443654-0.37
